Organism: Homo sapiens
Source: Harmonizome dataset Tahoe Therapeutics Tahoe 100M Perturbation Atlas
Set type: drug perturbation
Association: gene-drug perturbation associations by differential expression of gene following drug perturbation
Measurement: gene expression by RNA-seq

Increased expression (100):
- VIM (vimentin)
- SPAG9 (sperm associated antigen 9)
- MT2A (metallothionein 2A)
- NDRG1 (N-myc downstream regulated 1)
- HSP90B1 (heat shock protein 90 beta family member 1)
- RBPJ (recombination signal binding protein for immunoglobulin kappa J region)
- PABPC1 (poly(A) binding protein cytoplasmic 1)
- B2M (beta-2-microglobulin)
- GRB10 (growth factor receptor bound protein 10)
- CXCL8 (C-X-C motif chemokine ligand 8)
- HELZ (helicase with zinc finger)
- BAIAP2L1 (BAR/IMD domain containing adaptor protein 2 like 1)
- PDE10A (phosphodiesterase 10A)
- SOD2 (superoxide dismutase 2)
- MARCHF6 (membrane associated ring-CH-type finger 6)
- UBR5 (ubiquitin protein ligase E3 component n-recognin 5)
- GLS2 (glutaminase 2)
- RPS3 (ribosomal protein S3)
- GSK3B (glycogen synthase kinase 3 beta)
- BHLHE40 (basic helix-loop-helix family member e40)
- ITGB1 (integrin subunit beta 1)
- NUP58 (nucleoporin 58)
- P4HB (prolyl 4-hydroxylase subunit beta)
- RPS16 (ribosomal protein S16)
- MED13 (mediator complex subunit 13)
- USP3 (ubiquitin specific peptidase 3)
- RPL23 (ribosomal protein L23)
- ATP13A3 (ATPase 13A3)
- KDM2A (lysine demethylase 2A)
- TAX1BP1 (Tax1 binding protein 1)
- MGAT5 (alpha-1,6-mannosylglycoprotein 6-beta-N-acetylglucosaminyltransferase)
- RYBP (RING1 and YY1 binding protein)
- TRIO (trio Rho guanine nucleotide exchange factor)
- AREG (amphiregulin)
- SEC24A (SEC24 homolog A, COPII component)
- ZMYM2 (zinc finger MYM-type containing 2)
- SPTBN1 (spectrin beta, non-erythrocytic 1)
- BNIP3L (BCL2 interacting protein 3 like)
- HSPD1 (heat shock protein family D (Hsp60) member 1)
- LAMB3 (laminin subunit beta 3)
- KPNA4 (karyopherin subunit alpha 4)
- PRRC2C (proline rich coiled-coil 2C)
- RSAD2 (radical S-adenosyl methionine domain containing 2)
- NBEAL1 (neurobeachin like 1)
- RPL11 (ribosomal protein L11)
- PCBP2 (poly(rC) binding protein 2)
- FAM13A (family with sequence similarity 13 member A)
- TMEM165 (transmembrane protein 165)
- COG5 (component of oligomeric golgi complex 5)
- NUCKS1 (nuclear casein kinase and cyclin dependent kinase substrate 1)
- ELL2 (elongation factor for RNA polymerase II 2)
- PDPK1 (3-phosphoinositide dependent protein kinase 1)
- PACSIN2 (protein kinase C and casein kinase substrate in neurons 2)
- NAP1L1 (nucleosome assembly protein 1 like 1)
- WDR45B (WD repeat domain 45B)
- IGF2BP2 (insulin like growth factor 2 mRNA binding protein 2)
- KCNMA1 (potassium calcium-activated channel subfamily M alpha 1)
- PNISR (PNN interacting serine and arginine rich protein)
- ZSWIM6 (zinc finger SWIM-type containing 6)
- VEZT (vezatin, adherens junctions transmembrane protein)
- STAU1 (staufen double-stranded RNA binding protein 1)
- ZFR (zinc finger RNA binding protein)
- DNAJC5 (DnaJ heat shock protein family (Hsp40) member C5)
- ARRDC3 (arrestin domain containing 3)
- PTPRM (protein tyrosine phosphatase receptor type M)
- RPL12 (ribosomal protein L12)
- PKN2 (protein kinase N2)
- TAOK3 (TAO kinase 3)
- CCNY (cyclin Y)
- PGK1 (phosphoglycerate kinase 1)
- SLC38A1 (solute carrier family 38 member 1)
- NAMPT (nicotinamide phosphoribosyltransferase)
- RPL37A (ribosomal protein L37a)
- RPS20 (ribosomal protein S20)
- SNX9 (sorting nexin 9)
- SREK1 (splicing regulatory glutamic acid and lysine rich protein 1)
- EIF2S3 (eukaryotic translation initiation factor 2 subunit gamma)
- HLA-A (major histocompatibility complex, class I, A)
- KMT2E (lysine methyltransferase 2E (inactive))
- CANX (calnexin)
- RACK1 (receptor for activated C kinase 1)
- ASCC3 (activating signal cointegrator 1 complex subunit 3)
- THOC2 (THO complex subunit 2)
- ARID4B (AT-rich interaction domain 4B)
- PTK2 (protein tyrosine kinase 2)
- IFRD1 (interferon related developmental regulator 1)
- ERO1A (endoplasmic reticulum oxidoreductase 1 alpha)
- B4GALT5 (beta-1,4-galactosyltransferase 5)
- ZNF292 (zinc finger protein 292)
- PTGES2 (prostaglandin E synthase 2)
- GAPDH (glyceraldehyde-3-phosphate dehydrogenase)
- MCTP1 (multiple C2 and transmembrane domain containing 1)
- POTEF (POTE ankyrin domain family member F)
- HNRNPH1 (heterogeneous nuclear ribonucleoprotein H1)
- LUC7L3 (LUC7 like 3 pre-mRNA splicing factor)
- SMAD3 (SMAD family member 3)
- FMNL2 (formin like 2)
- COPA (coat protein complex I subunit alpha)
- RUNX1 (RUNX family transcription factor 1)
- HLA-B (major histocompatibility complex, class I, B)

Decreased expression (100):
- S100A9 (S100 calcium binding protein A9)
- PDE4D (phosphodiesterase 4D)
- SEC31A (SEC31 homolog A, COPII component)
- HSP90AA1 (heat shock protein 90 alpha family class A member 1)
- NKD1 (NKD inhibitor of Wnt signaling pathway 1)
- THBS1 (thrombospondin 1)
- CD55 (CD55 molecule (Cromer blood group))
- ROBO2 (roundabout guidance receptor 2)
- EXT1 (exostosin glycosyltransferase 1)
- TSHZ2 (teashirt zinc finger homeobox 2)
- RABGEF1 (RAB guanine nucleotide exchange factor 1)
- MAML2 (mastermind like transcriptional coactivator 2)
- LRMDA (leucine rich melanocyte differentiation associated)
- SIK3 (SIK family kinase 3)
- CLIP1 (CAP-Gly domain containing linker protein 1)
- ZMYND8 (zinc finger MYND-type containing 8)
- RAB10 (RAB10, member RAS oncogene family)
- SIPA1L1 (signal induced proliferation associated 1 like 1)
- GOLGB1 (golgin B1)
- CADM2 (cell adhesion molecule 2)
- JMJD1C (jumonji domain containing 1C)
- KCNK1 (potassium two pore domain channel subfamily K member 1)
- ABCA1 (ATP binding cassette subfamily A member 1)
- RAI14 (retinoic acid induced 14)
- MAML3 (mastermind like transcriptional coactivator 3)
- HMGA2 (high mobility group AT-hook 2)
- PARP14 (poly(ADP-ribose) polymerase family member 14)
- GRIK5 (glutamate ionotropic receptor kainate type subunit 5)
- ABHD17C (abhydrolase domain containing 17C, depalmitoylase)
- ADNP (activity dependent neuroprotector homeobox)
- EXOC4 (exocyst complex component 4)
- CDC27 (cell division cycle 27)
- EFNA5 (ephrin A5)
- ZBTB20 (zinc finger and BTB domain containing 20)
- PTGS2 (prostaglandin-endoperoxide synthase 2)
- FN1 (fibronectin 1)
- SNX14 (sorting nexin 14)
- FRMD5 (FERM domain containing 5)
- ZEB1 (zinc finger E-box binding homeobox 1)
- CYP1B1 (cytochrome P450 family 1 subfamily B member 1)
- ASH1L (ASH1 like histone lysine methyltransferase)
- ERC1 (ELKS/RAB6-interacting/CAST family member 1)
- GULP1 (GULP PTB domain containing engulfment adaptor 1)
- CPEB4 (cytoplasmic polyadenylation element binding protein 4)
- PDE4B (phosphodiesterase 4B)
- KDM1A (lysine demethylase 1A)
- SLC38A2 (solute carrier family 38 member 2)
- MAST4 (microtubule associated serine/threonine kinase family member 4)
- CEMIP (cell migration inducing hyaluronidase 1)
- MAP3K20 (mitogen-activated protein kinase kinase kinase 20)
- LRP12 (LDL receptor related protein 12)
- PLEKHA5 (pleckstrin homology domain containing A5)
- CEACAM5 (CEA cell adhesion molecule 5)
- FLNB (filamin B)
- UBE2E1 (ubiquitin conjugating enzyme E2 E1)
- UGCG (UDP-glucose ceramide glucosyltransferase)
- SMG7 (SMG7 nonsense mediated mRNA decay factor)
- PDIA3 (protein disulfide isomerase family A member 3)
- GRAMD2B (GRAM domain containing 2B)
- ARHGEF12 (Rho guanine nucleotide exchange factor 12)
- PITPNC1 (phosphatidylinositol transfer protein cytoplasmic 1)
- TM4SF1 (transmembrane 4 L six family member 1)
- SLC12A6 (solute carrier family 12 member 6)
- TBL1X (transducin beta like 1 X-linked)
- CDH11 (cadherin 11)
- PSD3 (pleckstrin and Sec7 domain containing 3)
- CSNK1G1 (casein kinase 1 gamma 1)
- NEK7 (NIMA related kinase 7)
- DDX5 (DEAD-box helicase 5)
- NPC1 (NPC intracellular cholesterol transporter 1)
- BMPR2 (bone morphogenetic protein receptor type 2)
- ADAM9 (ADAM metallopeptidase domain 9)
- CAMK2D (calcium/calmodulin dependent protein kinase II delta)
- PDLIM5 (PDZ and LIM domain 5)
- RICTOR (RPTOR independent companion of MTOR complex 2)
- EZR (ezrin)
- DSCAM (DS cell adhesion molecule)
- KCNH8 (potassium voltage-gated channel subfamily H member 8)
- RBM47 (RNA binding motif protein 47)
- SMURF1 (SMAD specific E3 ubiquitin protein ligase 1)
- SOS1 (SOS Ras/Rac guanine nucleotide exchange factor 1)
- ANKHD1 (ankyrin repeat and KH domain containing 1)
- BPTF (bromodomain PHD finger transcription factor)
- THSD4 (thrombospondin type 1 domain containing 4)
- RPS14 (ribosomal protein S14)
- LOC112694756 (uncharaterized LOC112694756)
- AP1G1 (adaptor related protein complex 1 subunit gamma 1)
- RIOK3 (RIO kinase 3)
- ITPRID2 (ITPR interacting domain containing 2)
- MAPK6 (mitogen-activated protein kinase 6)
- DOCK4 (dedicator of cytokinesis 4)
- CEACAM6 (CEA cell adhesion molecule 6)
- CCNI (cyclin I)
- ANKRD11 (ankyrin repeat domain 11)
- PICALM (phosphatidylinositol binding clathrin assembly protein)
- HERC4 (HECT and RLD domain containing E3 ubiquitin protein ligase 4)
- DIDO1 (death inducer-obliterator 1)
- RPS27A (ribosomal protein S27a)
- N4BP2L2 (NEDD4 binding protein 2 like 2)
- MBD5 (methyl-CpG binding domain protein 5)

Set: Clopidogrel_NCI-H2122
Clopidogrel perturbation in NCI-H2122 cell line (Tahoe Therapeutics)
